Organism: Homo sapiens
Source: Enrichr library LINCS L1000 Chem Pert
Set type: genes differentially expressed after treatment with a drug or compound
Resource: https://clue.io/

Up-regulated or higher (69):
NPRL3, CLN3, ALG8, AK2, PSRC1, ZXDC, EFNB2, BTN3A2, CD40, CARMIL1, GUF1, ELP4, CST6, RBMS1, USP14, PPP2R5D, ECEL1, DKFZP434A062, ATP6V0E1, CTNNA1, ISYNA1, MLNR, SMC1A, L1CAM, ACTL7A,
ASCL1, ZWINT, IFNGR1, HSPA1L, EDA, COLEC12, MIA2, DSTNP2, ZXDB, B9D2, CHD4, LOC220594, PROS1, ATRAID, CD81, EP300, NCK1, CDK10, FRS2, PTK2B, EDEM2, DUSP22, CLASP2, GHR, CLN5,
C6orf15, CEP68, CTTN, NPY, PTPN1, FGA, H2BC8, KDR, CBLL1, APEH, COL2A1, ASF1A, ENSA, TERF2IP, CLU, ADCY9, AKR1C2, ADD3, ERBIN

Down-regulated or lower (35):
AASDHPPT, CENPS, LSR, WDR83OS, CSTF1, TXNL4B, CD7, STAT5B, FKBP4, CCL13, CACNA1E, LAGE3, DYRK1B, DHX9, HSPA1A, COIL, MAMLD1, TNIP1, RAB31, NOSIP, ATP6V1D, RRN3, DUSP3, PPID, CHEK1,
PSME2, CFLAR, BCAT1, CASP2, AOAH, C2CD2, CHMP6, RAI14, SLF2, MTCL1

Set: CPC014 MCF7 24H-s1019-10.0
